Organism: Homo sapiens
Source: Harmonizome dataset LINCS L1000 CMAP Signatures of Differentially Expressed Genes for Small Molecules
Set type: small molecule perturbation
Association: gene-small molecule associations by differential expression of gene following small molecule perturbation
Measurement: gene expression by L1000 assay

Increased expression (9):
GADD45A, ARHGEF2, S100P, CLC, HMOX1, IGFBP5, DDIT4, CHAC1, FHL1

Decreased expression (3):
- HPGD (15-hydroxyprostaglandin dehydrogenase)
- SACS (sacsin molecular chaperone)
- CCNF (cyclin F)

Set: BRD-K86574132_-666_A375_6.0_h_48.0_um
